CREB3L1
Homo sapiens, CM4AI KOLF21J CRISPRi Gene Perturbation Atlas, Harmonizome

Up-regulated genes (192):
ANGPTL3, DUSP13B, PNLDC1, HRC, FOSB, GCSAML, GPR22, IL19, STYXL2, FOXP3, TASL, CAPS2, PAGE2B, GOT1L1, JAZF1, ALDH3A1, ZNF264, FYB1, OR2A7, CHRNA6, XCR1, OR2AT4, SERPINF2, APOBEC1, ZIM2,
SOX18, CXorf65, TLR2, CELA3B, FLT3LG, OLIG3, GRIFIN, TAF7L, PRR20G, CTPS1, SLX1B, GPR52, LCN1, MAG, IVNS1ABP, AKR1D1, VPS33B, CYP3A7, RPEL1, KCNJ9, GRK7, CSAG2, NPRL3, FAM153A, FMR1NB,
SSTR1, SIGLEC9, SLC46A3, GBP6, CFAP65, MS4A5, MS4A18, CLUL1, TMEM106B, HLX, FCN1, SELENBP1, RASD2, ZNF770, CEP295, SIM1, ZNF417, TRAPPC3, FAM186B, ETV3, GJD2, HTR6, CDHR5, CBX8, APLNR,
CCR4, MKRN3, SERPINB7, MS4A4E, HOXB1, ABCB11, MYOT, ADAMTSL4, FAM227A, ARRDC1, NME5, ACTL8, LRRD1, ZNF436, CERK, KBTBD12, UNC93A, OSBPL9, KLK11, GPR83, PRR23A, PHOX2A, EIF2B2, GPR4, FBXW5,
KCNU1, TEX53, BICDL1, YRDC, B4GALNT2, PRND, DMAC2, SLX1A, QNG1, GNAT3, ALG10B, PTGS1, C1QL2, ECM1, GGTA1, SAMD9, HSD17B4, GSTZ1, KLHL6, TTC38, ZNF441, CAMK2A, MCTS1, MZT2B, ZNF541,
MCIDAS, TRPM2, VCX3A, SERPINB2, TMEM143, HLA-DQA1, GLRA3, ZNF492, TAF1C, GBP4, DUOX2, VSTM2A, RHAG, UQCR11, GOLGA6D, LYVE1, SLC6A6, RIMBP2, FAM181A, TINAG, OAS1, ASPA, EEF1B2, TAAR1, MYL3,
KCNK10, TUBAL3, CHMP1A, CSF3R, NOTO, CYP2C19, BARHL2, UTS2B, H4C16, NIPAL4, GBA3, NKAPL, ARL6IP5, GGN, PLG, PRRT1, PABPC1L, RASL11B, OR1L8, MFAP5, LRRC38, ROM1, IZUMO1, CPHXL2, KLRB1,
DEFB134, B3GNT6, TPPP3, PATL1, DERA, TNFRSF12A, PLVAP, PELI2, CIBAR2, SIGLEC5, IL32, GDF10, ZNF98, CFAP95, EIF2AK2, AVPR1A, CLEC14A
